Organism: Homo sapiens
Source: CM4AI KOLF21J CRISPRi Gene Perturbation Atlas, Harmonizome

Up-regulated genes (187):
ADAMTSL5, ALDH1A1, ALDH6A1, ALX4, ANGPTL3, ANKRD63, AOC2, APOBEC1, ARHGDIB, ASB9, ASCL2, ASGR2, BFSP2, BHLHE40, BTBD18, C11orf87, C3orf62, CALR3, CARD6, CATSPERQ, CCDC40, CCN5, CCNP, CD19, CD8B,
CDH17, CES3, CLDN20, CLIC5, COL17A1, COL8A1, COX7C, CPED1, CRACR2B, CTR9, CUTC, CYP2C18, CYP3A4, DLK1, DNAAF1, DNAH12, DNAJB13, DRD2, EBLN1, ETNPPL, EXTL1, FAM167B, FAM186A, FAM90A1, FBLL1,
FBRSL1, FCGR2A, FCRLB, FETUB, FLACC1, GDF5, GDF9, GFRA3, GID4, GJC2, GLO1, GNL2, GPR35, GPR37L1, GPRC6A, GREM1, HCRT, HES5, HEY1, HHATL, HIGD2B, HPS5, HSD17B13, ICAM2, INSYN2A,
IQCC, KCNA7, KCNJ15, KCNK9, KCNMB1, KCNN4, KCTD19, KIF19, KLF9, KLHL33, KMO, KTN1, LBX2, LDLRAP1, LGALS14, LOC124903233, LOXL4, LY6G6C, LY86, MFAP5, MFSD6L, MISP3, MS4A4A, MT1M, MTMR11,
MUC17, MYOC, NCKAP1L, NOX3, NPIPA5, NRN1, OPTC, OR2A7, OR2AG1, PACC1, PARVG, PCDHA5, PCDHB1, PCDHGA4, PCDHGB5, PDE6C, PFKFB1, PIK3R3, PIWIL2, PLAUR, PLS3, PMP2, PNMA5, PPP2R2C, PRSS37,
PTGDR2, PTGIR, PYGM, RAB3A, RAB44, RAD51AP2, RGCC, RGPD4, RNF227, RPL7L1, RTL10, SEH1L, SEPTIN14, SFXN3, SH3TC2, SIRT1, SLC12A8, SLC25A34, SLC25A41, SLC2A2, SLC6A12, SOX30, SPATA31E1, SPMIP3, STBD1,
STEAP1B, STRC, SUSD2, SYNGR2, SYT15, TAS2R46, TBX20, TENT5C, TESPA1, TEX11, TEX53, TFPI, THPO, TM4SF1, TMEM179, TMEM255B, TMEM31, TNFRSF18, TRHR, TRIM50, TRPM2, TTC22, TTLL9, TUBA3D, UBQLNL,
UGT1A1, UNC93A, UTS2, VCX2, VENTX, WNT5A, ZBTB16, ZNF322, ZNF441, ZNF527, ZNF541, ZNF821

Silenced gene: PYDC1
